# Ataluren_SNU-1

Organism: Homo sapiens
Source: Harmonizome dataset Tahoe Therapeutics Tahoe 100M Perturbation Atlas
Set type: drug perturbation
Association: gene-drug perturbation associations by differential expression of gene following drug perturbation
Measurement: gene expression by RNA-seq

Ataluren perturbation in SNU-1 cell line (Tahoe Therapeutics)

Increased expression (100):
TMSB4X, EEF2, HNRNPA1, PGK1, HSP90AB1, ERO1A, EEF1A1, LDHA, ENO1, TXNRD1, GOLGA4, ADAM10, ITGB1, MKI67, BNIP3L, HSP90B1, TOP2A, SET, PICALM, GBE1, FLNB, HSPA9, CAMTA1, PRELID2, RBM39,
RPL3, EIF4A2, HSPA8, KDM3A, TXNIP, SFTPA2, CENPF, PPP3CA, DSCAM, ANK2, LPP, BNIP3, PYGB, PABPC1, NPM1, PRRC2C, CALR, SRRM2, CSDE1, RAB6A, B2M, SERPINB1, OGT, UBR5, NUP58,
PDIA6, RBPJ, NCKAP1, TMEM65, P4HA1, HMGB2, EPRS1, SREBF2, HIVEP2, TMF1, KIF5B, YWHAE, ANXA1, USP9X, HJURP, NCEH1, EZR, SAMD4A, XPO1, FAM13A, PLK2, SPAG9, EIF2AK2, CRIM1, TPM4,
KMT2C, YEATS2, PNISR, ELOVL5, ANKRD11, PJA2, BIRC6, ZNF292, SPTAN1, MXI1, GLS2, TMEM41B, NFAT5, RPL23, PTBP2, MCL1, ZMYM2, CALM2, SEC63, WDR43, CKAP2, SFPQ, HDLBP, MYH9, MORF4L2

Decreased expression (100):
- GAPDH (glyceraldehyde-3-phosphate dehydrogenase)
- PDE4B (phosphodiesterase 4B)
- B3GALT1 (beta-1,3-galactosyltransferase 1)
- RBMS3 (RNA binding motif single stranded interacting protein 3)
- FOXP1 (forkhead box P1)
- RPS6 (ribosomal protein S6)
- CPED1 (cadherin like and PC-esterase domain containing 1)
- ACTG1 (actin gamma 1)
- PKM (pyruvate kinase M1/2)
- NBEA (neurobeachin)
- DLG1 (discs large MAGUK scaffold protein 1)
- TPT1 (tumor protein, translationally-controlled 1)
- EGFR (epidermal growth factor receptor)
- CAMKMT (calmodulin-lysine N-methyltransferase)
- NPAS2 (neuronal PAS domain protein 2)
- GLI3 (GLI family zinc finger 3)
- POTEF (POTE ankyrin domain family member F)
- RPL9 (ribosomal protein L9)
- RPS8 (ribosomal protein S8)
- SSBP2 (single stranded DNA binding protein 2)
- RPS16 (ribosomal protein S16)
- TNFRSF11B (TNF receptor superfamily member 11b)
- SHC1 (SHC adaptor protein 1)
- PDE7B (phosphodiesterase 7B)
- RPS29 (ribosomal protein S29)
- GPHN (gephyrin)
- RPLP1 (ribosomal protein lateral stalk subunit P1)
- EIF4G3 (eukaryotic translation initiation factor 4 gamma 3)
- RPL34 (ribosomal protein L34)
- NFIA (nuclear factor I A)
- RPS23 (ribosomal protein S23)
- RPLP2 (ribosomal protein lateral stalk subunit P2)
- PRUNE2 (prune homolog 2 with BCH domain)
- RPS10 (ribosomal protein S10)
- RPL35A (ribosomal protein L35a)
- CITED2 (Cbp/p300 interacting transactivator with ED-rich tail 2)
- RFC3 (replication factor C subunit 3)
- SLC1A3 (solute carrier family 1 member 3)
- RPS20 (ribosomal protein S20)
- MYO5C (myosin VC)
- TAS2R14 (taste 2 receptor member 14)
- RPL35 (ribosomal protein L35)
- RPS14 (ribosomal protein S14)
- RPL28 (ribosomal protein L28)
- NMD3 (NMD3 ribosome export adaptor)
- EXOC4 (exocyst complex component 4)
- RPL19 (ribosomal protein L19)
- ASH1L (ASH1 like histone lysine methyltransferase)
- MACROD2 (mono-ADP ribosylhydrolase 2)
- RPS5 (ribosomal protein S5)
- CYB5B (cytochrome b5 type B)
- NT5C2 (5'-nucleotidase, cytosolic II)
- RIGI (RNA sensor RIG-I)
- RPS25 (ribosomal protein S25)
- CCND1 (cyclin D1)
- SEMA3A (semaphorin 3A)
- TASOR2 (transcription activation suppressor family member 2)
- TUBB (tubulin beta class I)
- FUS (FUS DNA/RNA binding protein)
- RPS21 (ribosomal protein S21)
- WWOX (WW domain containing oxidoreductase)
- MTAP (methylthioadenosine phosphorylase)
- CEP112 (centrosomal protein 112)
- DPYD (dihydropyrimidine dehydrogenase)
- EIF5B (eukaryotic translation initiation factor 5B)
- ATP2A2 (ATPase sarcoplasmic/endoplasmic reticulum Ca2+ transporting 2)
- BPTF (bromodomain PHD finger transcription factor)
- TSC22D1 (TSC22 domain family member 1)
- RPS15 (ribosomal protein S15)
- RPS11 (ribosomal protein S11)
- ZNF438 (zinc finger protein 438)
- RPS24 (ribosomal protein S24)
- PPP1R9A (protein phosphatase 1 regulatory subunit 9A)
- SPRY4 (sprouty RTK signaling antagonist 4)
- EML4 (EMAP like 4)
- GNB1 (G protein subunit beta 1)
- PPP2R2A (protein phosphatase 2 regulatory subunit Balpha)
- RPL13A (ribosomal protein L13a)
- APLF (aprataxin and PNKP like factor)
- EXOC2 (exocyst complex component 2)
- UBB (ubiquitin B)
- GATAD2A (GATA zinc finger domain containing 2A)
- CACNB4 (calcium voltage-gated channel auxiliary subunit beta 4)
- TMEM158 (transmembrane protein 158)
- ONECUT2 (one cut homeobox 2)
- PIAS1 (protein inhibitor of activated STAT 1)
- BMP10 (bone morphogenetic protein 10)
- IFI6 (interferon alpha inducible protein 6)
- LOC102724023 (glutamine amidotransferase class 1 domain containing 3B)
- RPS13 (ribosomal protein S13)
- RPL38 (ribosomal protein L38)
- CRPPA (CDP-L-ribitol pyrophosphorylase A)
- HSPB1 (heat shock protein family B (small) member 1)
- XXYLT1 (xyloside xylosyltransferase 1)
- YWHAB (tyrosine 3-monooxygenase/tryptophan 5-monooxygenase activation protein beta)
- PARD3B (par-3 family cell polarity regulator beta)
- TDRD3 (tudor domain containing 3)
- MCPH1 (microcephalin 1)
- S100A10 (S100 calcium binding protein A10)
- TMSB10 (thymosin beta 10)
